Set: Genes Changed In WT Mice Treated With AAV9-Eif2a-Nme1-EF2a-GFP Vs Control GSE141856
Species: Homo sapiens
Database: Enrichr library HDSigDB Human 2021
Study: GSE141856
Set type: gene signatures collected for Huntington's disease research
Resource: https://www.hdinhd.org/

Genes (69):
PPP1R1B, RBM33, SRRM2, CISD2, CNR1, PTPN5, CNTN5, RIPOR2, GAS5, CEP70, HPCA, CCNT2, ANO3, CAPRIN1, CYLD, POLB, CREBZF, HDGFL3, COX8A, CHD8, XRN2, APOE, MBD5, SRSF2, SYNJ2BP,
RYR2, MAN1A2, BCL2, TENM4, TMSB4X, TULP4, CHORDC1, MIR100HG, PLCB1, CELF3, CNOT1, CA11, ME3, SSBP2, EIF2S3, EIF2S3B, SERBP1, ANKRD33B, APLP1, RHOBTB2, MYSM1, NBEA, TSNAX, TSPAN7, LRRC4C,
YLPM1, CNTN4, KMT5B, ITM2C, ERC2, CLASP1, STRN4, AKAP5, RAB6B, SERPINE2, NDRG4, SEC61A2, NME1, HNRNPD, SAMD5, CLK4, DDX50, RASSF8, PHACTR1
